# BRD-K04853698_LDN-193189_SKBR3_24_h_1.11_um

Organism: Homo sapiens
Source: Harmonizome dataset LINCS L1000 CMAP Signatures of Differentially Expressed Genes for Small Molecules
Set type: small molecule perturbation
Association: gene-small molecule associations by differential expression of gene following small molecule perturbation
Measurement: gene expression by L1000 assay

Increased expression (29):
1060P11.3, ANPEP, APOD, CCL19, CCND2, CHI3L1, CRIP2, CXCL13, DCN, FXYD3, GAS1, GATA3, HLA-DQA1, HLA-DQB1, HS2ST1, IGFBP2, IGFBP7, KRT14, LSM5, LUM, MME, MMP9, PTGER4, RARRES1, REG1A,
SGPP1, TBC1D9B, TPPP3, XPNPEP1

Decreased expression (39):
- ZBTB38 (zinc finger and BTB domain containing 38)
- HSPB1 (heat shock protein family B (small) member 1)
- ABCG1 (ATP binding cassette subfamily G member 1)
- MECOM (MDS1 and EVI1 complex locus)
- THBD (thrombomodulin)
- CYTH1 (cytohesin 1)
- CDA (cytidine deaminase)
- INHBB (inhibin subunit beta B)
- TREM1 (triggering receptor expressed on myeloid cells 1)
- CYBRD1 (cytochrome b reductase 1)
- TGFB1 (transforming growth factor beta 1)
- F13A1 (coagulation factor XIII A chain)
- GPX3 (glutathione peroxidase 3)
- AKR1C2 (aldo-keto reductase family 1 member C2)
- TKT (transketolase)
- MGLL (monoglyceride lipase)
- CES1 (carboxylesterase 1)
- SERPINE1 (serpin family E member 1)
- IER3 (immediate early response 3)
- CNN3 (calponin 3)
- PRKCD (protein kinase C delta)
- AKR1C3 (aldo-keto reductase family 1 member C3)
- UCP2 (uncoupling protein 2)
- CXCL8 (C-X-C motif chemokine ligand 8)
- ME1 (malic enzyme 1)
- AKR1B10 (aldo-keto reductase family 1 member B10)
- SPARCL1 (SPARC like 1)
- NEDD9 (neural precursor cell expressed, developmentally down-regulated 9)
- PNMA2 (PNMA family member 2)
- IL6 (interleukin 6)
- CPM (carboxypeptidase M)
- BMP2 (bone morphogenetic protein 2)
- MSX1 (msh homeobox 1)
- ALOX5AP (arachidonate 5-lipoxygenase activating protein)
- VSIG4 (V-set and immunoglobulin domain containing 4)
- SELENOP (selenoprotein P)
- EREG (epiregulin)
- NRIP1 (nuclear receptor interacting protein 1)
- AKR1C1 (aldo-keto reductase family 1 member C1)
